# 3hr hexachlorobenzene

Organism: Rattus norvegicus
Source: Enrichr library TG GATES 2020
Set type: genes differentially expressed in rat or human cells and tissues after a compound
Resource: https://toxico.nibiohn.go.jp/english/

Genes (45):
- Omd (osteomodulin)
- Prss32 (protease, serine, 32)
- Cblb (Cbl proto-oncogene B)
- Pyroxd2 (pyridine nucleotide-disulphide oxidoreductase domain 2)
- Sephs2 (selenophosphate synthetase 2)
- Ednra (endothelin receptor type A)
- Slfn3 (schlafen 3)
- Ak4 (adenylate kinase 4)
- Bbs2 (Bardet-Biedl syndrome 2)
- R3hdm2 (R3H domain containing 2)
- Gpm6a (glycoprotein m6a)
- Cish (cytokine inducible SH2-containing protein)
- Trib1 (tribbles pseudokinase 1)
- Serpina7 (serpin family A member 7)
- Agpat3 (1-acylglycerol-3-phosphate O-acyltransferase 3)
- Hsdl2 (hydroxysteroid dehydrogenase like 2)
- Slc6a6 (solute carrier family 6 member 6)
- L3hypdh (trans-L-3-hydroxyproline dehydratase)
- Onecut1 (one cut homeobox 1)
- Laptm4b (lysosomal protein transmembrane 4 beta)
- Pggt1b (protein geranylgeranyltransferase type I subunit beta)
- Mga (MAX dimerization protein MGA)
- Pycard (PYD and CARD domain containing)
- Ska1 (spindle and kinetochore associated complex subunit 1)
- Mpzl2 (myelin protein zero-like 2)
- Rhpn2 (rhophilin, Rho GTPase binding protein 2)
- Nim1k (NIM1 serine/threonine protein kinase)
- Fxyd2 (FXYD domain-containing ion transport regulator 2)
- LOC100912167 (uncharacterized LOC100912167)
- Rcan1 (regulator of calcineurin 1)
- Acvr1 (activin A receptor type 1)
- Atxn1l (ataxin 1 like)
- Rgs3 (regulator of G-protein signaling 3)
- Akr1c12 (aldo-keto reductase family 1, member C12)
- LOC100911506 (uncharacterized LOC100911506)
- Gnmt (glycine N-methyltransferase)
- Sult1c2a (sulfotransferase family 1C member 2A)
- Mfap3 (microfibril associated protein 3)
- Rbm39 (RNA binding motif protein 39)
- Nqo1 (NAD(P)H quinone dehydrogenase 1)
- Ptprs (protein tyrosine phosphatase, receptor type, S)
- Pxmp4 (peroxisomal membrane protein 4)
- Kat2b (lysine acetyltransferase 2B)
- Hyls1 (HYLS1, centriolar and ciliogenesis associated)
- Acsm2 (acyl-CoA synthetase medium-chain family member 2)
